TYK2 knockdown 96h HA1E
Homo sapiens, Enrichr library L1000 Kinase and GPCR Perturbations

Set type: genes differentially expressed after knockdown, knockout, mutation or overexpression of the named gene
Resource: https://clue.io/

Up-regulated or higher (300):
ACSBG1 ACSL6 ACVR1B ADAM30 ADAMTSL2 ADGRD2 AHCTF1 AIPL1 ANAPC1 APC2 API5 APOE ARID5A ARSD ASH1L ATF7 ATXN2L BMP3 BOK BPY2 BTRC C13ORF41 C3orf36 CA5B CACNA1C
CACNA1G CADM4 CADPS CAMK4 CARD10 CC2D1A CCDC57 CCDC71 CCDC82 CCL27 CD226 CD6 CDK5R1 CELF3 CEP112 CERNA1 CFAP410 CHD4 CHD5 CLCN1 CLPX CNGB1 COLQ CPLX2 CROCC
CRYGA CRYGB CRYGC CTAGE11P CXXC4 CYP7B1 DHRS12 DIAPH2-AS1 DKFZP434C153 DNAH2 DOCK6 DPF1 DRICH1 DTNA DYRK2 EDA EFCC1 EFNA2 ELAVL3 EML3 EPHA5 EPM2A ETV4 EXOC6B FAM110D
FASLG FBXO22 FEM1B FGF23 FKBP6 FOXN3-AS2 FOXP3 FXN GABARAPL3 GABRA3 GABRR2 GALR1 GFRA3 GHSR GIPR GJC1 GLP2R GLRA1 GNB5 GOLGA8G GP5 GPR135 GPR157 GPR3 GPR45
GRIA1 GRIK3 GRK1 GRM5 GRM8 H2BC13 H2BC3 H3C7 H4C7 HCRT HDAC7 HGC6.3 HMHB1 HMX1 HPCAL4 HRH4 HS3ST3B1 HTR7 IFNW1 IGSF9B IL10 IL23A IQCC IQSEC2 IQSEC3
IRGQ JAK3 KANK3 KCNA1 KCNA2 KCNA6 KCNC2 KCNE1 KCNJ10 KCNQ1DN KCTD17 KIAA1549L KIR2DS1 KIR2DS4 KIR3DL1 KIR3DX1 KLF17P1 KRT35 KRT83 KRTAP1-3 LATS1 LCAT LIN7B LINC01565 LOC441601
LOC729164 LRRC23 LSAMP LTB4R2 MAD2L1BP MAML3 MAPK8IP2 MARK4 MASP1 MC1R MDM2 MED14 MLNR MLXIPL MMP25 MUTYH MVB12B MYO3A N4BP3 NAA40 NECTIN1 NF1 NFKB2 NPAT NPHP1
NPVF NPY2R NR1I2 NR5A1 NUFIP1 OPRD1 OR10J1 OR11A1 OR1D2 OR3A1 OR3A2 OR7A10 OR7E19P OTOF OTUD4 PAX4 PBRM1 PDCL PDIA2 PDX1 PIDD1 PIK3C3 POU3F1 PRDM11 PREX2
PRKCQ PRO2012 PRSS53 PSD PTPRJ PURG PVT1 QPCTL RAP1GAP RASA3 RASGRP2 RAVER2 REEP2 RFX7 RGS6 RLBP1 RND2 RND3 ROM1 RPGR RPUSD2 RRN3P1 RRS1 RSBN1 SAMD14
SARDH SCN10A SGSM2 SIGLEC8 SIX5 SLC19A4P SLC1A4 SLC22A17 SLC24A1 SLC2A4 SLC49A3 SLC6A2 SLC6A5 SLC7A4 SLITRK3 SUZ12 SYF2 TACR1 TAGLN TAS2R8 TBC1D22B TBC1D31 TBX10 TCL6 TF
TFAP4 TGFBRAP1 TLE6 TMEM121 TMEM209 TMEM59L TMEM74B TNPO2 TOE1 TRAF6 TREM1 TRGV5 TRIM23 TRPM1 TRPV5 TSKS TSPY1 TXLNG USP29 USP49 VIM VPS13A VPS53 WRNIP1 XRCC1
ZFP64 ZNF132 ZNF197 ZNF221 ZNF222 ZNF223 ZNF224 ZNF227 ZNF234 ZNF235 ZNF343 ZNF419 ZNF444 ZNF446 ZNF45 ZNF484 ZNF510 ZNF550 ZNF671 ZNF695 ZNF79 ZNF8 ZNF839 ZXDB ZZEF1

Down-regulated or lower (300):
AARS1, ADAM19, ADRA1B, AGGF1, AKT2, ALG12, AMBN, AMELX, AMELY, ANKS1B, AQP2, ARHGAP1, ARK2N, ART1, ASMT, ASMTL-AS1, ATF7IP, ATG12, ATG13, ATP2B3, ATP6V0E1, AURKA, AVPR1B, AZGP1P1, AZI2,
B4GALT7, BAG3, BCAP29, BIRC5, BMP10, BORA, BPNT1, BRF2, BTBD7, BTC, BUD31, C1orf159, C5AR2, CACNG1, CAMK2A, CAMKK2, CAPN10, CCDC134, CCDC144A, CCDC85C, CCL24, CCN1, CCNA2, CCNB1, CD101,
CD180, CD68, CDC23, CDKN1C, CDX4, CEP72, CES1, CGGBP1, CHRNB3, CLTA, COA1, COBLL1, COMMD10, COPA, COQ3, COTL1, CREB3L1, CREBBP, CTIF, CTNNA1, CXXC1, CYP2A7P1, CYSLTR1, DCAF4, DGCR2,
DHX34, DNAJC11, DNAJC16, DTX2P1-UPK3BP1-PMS2P11, DUS2, DUS4L, DYRK1A, EFR3B, EHD1, EIF4EBP2, EMC1, EP400, EPHB2, ERCC4, ERP44, EXOG, EYA3, FANCA, FBP2, FBXL18, FCGR1A, FGF6, FGF8, FGFR2, FKBPL,
GBF1, GCGR, GGA2, GGA3, GJB4, GOSR2, GPD2, GPR107, GPR21, GPR6, GRIN2C, GSN-AS1, GUCA1B, H2AP, HARS2, HCG26, HEXA-AS1, HFE, HGH1, HNF1A, HOXB8, HRC, HUS1, IFNA17, IFNA4,
IFT122, IFT56, IGHG1, IKBKG, ILK, INE1, IRGC, JRK, KIF20B, KIF25, KLF12, KLF15, KLHL1, KLHL18, KLHL22, KLK15, KRT84, L2HGDH, LBX1, LENEP, LGI2, LINC00472, LMF2, LNPEP, LOC100129648,
LOC100287483, MAFK, MAP3K14, MCM3AP, MED20, MED8, MGAT5, MLST8, MMP14, MON2, MORF4L2, MRPS10, MRPS18C, MRTFA, MT4, MTHFR, MTNR1B, NACA2, NCAPH2, NCS1, NFYC, NME6, NOP14-AS1, NUP214, OR10H3,
OR2B6, OR52A1, OR7E24, ORC5, OSBPL7, PAGR1, PAPPA2, PCDHA2, PCDHA9, PCDHB17P, PCDHGA3, PDLIM7, PIGC, PIGL, PIGO, PITX2, PKD2L1, PKNOX1, PLAC4, POFUT2, POM121L2, POP7, POU3F4, PPARA, PPIAL4A,
PPIL2, PRAMEF12, PRDM16, PREB, PRKN, PRLR, PRMT2IP, PRR34, PRRG3, PSMC3IP, PSORS1C1, PTGER1, PTH1R, PTPN18, PTPN21, PTTG3P, PUF60, PUS7L, RAB3GAP2, RABGGTA, RAPSN, RASSF7, RCC1L, RDH8, RECQL5,
RGR, RHO, RMND5B, RNF185, RPA2, RPL10, RPS14, RPS6, RRP8, SAR1A, SCAND2P, SCN5A, SEC24D, SFT2D2, SGSH, SH2D4A, SIRT6, SLC30A5, SLC35H1, SLC39A9, SLC5A12, SLC7A8, SNX11, SNX2, SNX29,
SNX29P2, SNX3, SP2, SPATA31C2, SPATA6L, SPICE1, ST8SIA2, STOML1, STX7, STYXL1, SUCO, SZRD1, TAAR5, TAFAZZIN, TBL2, TBX6, TEX12, TEX28, THTPA, TIMELESS, TOM1L2, TOP3B, TPSG1, TRAIP, TRAK1,
TRAPPC9, TROAP, TTC22, TTPAL, TUBB6, TUBGCP2, USP6, VIPAS39, VPS33A, WIF1, XYLB, ZBTB7B, ZBTB7C, ZC3H3, ZCCHC4, ZDHHC6, ZFPL1, ZHX3, ZKSCAN5, ZNF142, ZNF174, ZNF248, ZNF335, ZNF35, ZNF821
